Organism: Homo sapiens
Source: Harmonizome dataset LINCS L1000 CMAP Signatures of Differentially Expressed Genes for Small Molecules
Set type: small molecule perturbation
Association: gene-small molecule associations by differential expression of gene following small molecule perturbation
Measurement: gene expression by L1000 assay

Increased expression (37):
1060P11.3 ABHD2 AKR1B1 BMP2 C6orf62 CAV1 CAV2 CCT2 CEP15 CXCL8 EVI2B FABP4 FABP5 FCGR3B G0S2 GABARAPL1 GPRC5A HBB IGKC INHBA ISG20 IVNS1ABP KLF11 KLF6 MNAT1
NFATC3 NRCAM OAT PAN2 POSTN RBP1 SERTAD2 SLC2A10 SNAP25 TPD52 TSPAN13 VDAC1

Decreased expression (21):
ALDOA CEP57 CFB DPP4 GAL GCH1 GSTA1 HOPX LY6E MKNK1 NR2F2 PACSIN3 PCNA RAI14 SCNN1A SFRP1 SUB1 TENT4A TFF1 TUBB WNT5A

Gene list: BRD-K77908580_entinostat_HCC515_24_h_0.04_um
